Organism: Homo sapiens
Source: Harmonizome dataset Tahoe Therapeutics Tahoe 100M Perturbation Atlas
Set type: drug perturbation
Association: gene-drug perturbation associations by differential expression of gene following drug perturbation
Measurement: gene expression by RNA-seq

Increased expression (100):
COL1A1 VIM NKAIN3 CXCL8 SPARC SOD2 EXT1 ALCAM PTMA IER3 HIVEP2 MT2A INSIG1 CADM1 ENO1 COL1A2 RPL35A MAGI2 ZFAND3 HLA-B RPS8 NEDD4L ASH1L RB1CC1 SERPINE2
TMSB10 TPT1 EIF1 CD44 TM4SF1 CAMTA1 CALU MAML2 SERPINE1 ATP13A3 DPYD SPAG9 TMEM158 PABPC1 B2M CSF1 FNIP1 RPL37A NPM1 SMAD3 INHBA HSP90B1 RAB7A ANKHD1 CAVIN1
CCNL1 ASAP1 COL3A1 NAMPT HNRNPH1 PTK2 FAT1 RPL11 LUC7L3 FTL RPS13 TFRC SQSTM1 UGCG GOLGA4 RBMS3 STC1 HSPA5 AHCYL1 ICAM1 IGF2BP2 HNRNPA2B1 ARFGAP3 NIPBL RPS25
SLC25A37 CALR RPL37 MED13 ADM NAP1L1 IRF1 RPL34 PTX3 KDM2A THBS1 RPS3 NUFIP2 TIMP1 YWHAE RPS6 CCND1 RPLP2 CALM2 WAC TMSB4X KPNB1 RBM39 MCTP1 MKLN1

Decreased expression (100):
IGFBP3, FN1, COL6A3, NDRG1, PSD3, TRIO, SPOCK1, PLOD2, PDE10A, COL5A1, PRELID2, VEGFA, CDH13, FNDC3B, SEMA5A, TIMP3, MAP1B, KCNMA1, LOXL2, LOX, GRB10, FBN1, SMYD3, ZBTB20, MYH9,
GLIS3, AHNAK, DST, COL7A1, IMMP2L, ITGA5, NAV1, ITGA2, ADAMTS6, ERO1A, AGAP1, RERE, TRAM2, WWTR1, EPHB1, EGFR, PLEC, ASPH, ANO6, DPYSL2, ERRFI1, ITPR2, SLC6A6, VCAN, MGAT5,
PDE3A, SLC5A3, MICAL2, FAM13A, MACF1, UBR5, KLF7, ITPR1, PDLIM5, ELL2, HYOU1, ADAM12, SLC8A1, YEATS2, RAD51B, DOCK5, TNS1, SUPT3H, LOC112694756, SLC24A3, COL6A2, ECE1, FLNB, SPTBN1, PPFIBP1,
TENT5A, UBA6, DCBLD2, EXOC4, NBEAL1, ABI3BP, DOCK7, STAT1, LAMC1, MAP4, HMGA1, SETBP1, CD109, DPYSL3, NCOR2, SLC22A23, TTC3, PFKFB4, COL4A2, VEGFC, CANX, ROBO1, CRYBG3, KDM4C, BCKDHB

Set: Ouabain (Octahydrate)_HS-578T
Ouabain (Octahydrate) perturbation in HS-578T cell line (Tahoe Therapeutics)
